Organism: Homo sapiens
Source: Harmonizome dataset LINCS L1000 CMAP Chemical Perturbation Consensus Signatures
Set type: small molecule perturbation
Association: gene-small molecule associations by differential expression of gene following small molecule perturbation
Measurement: gene expression by L1000 assay

Increased expression (11):
- ID4 (inhibitor of DNA binding 4)
- DUSP2 (dual specificity phosphatase 2)
- SLC29A3 (solute carrier family 29 member 3)
- C1orf159 (chromosome 1 open reading frame 159)
- NLGN3 (neuroligin 3)
- RGP1 (RGP1 partner of RAB6A GEF complex)
- MFGE8 (milk fat globule EGF and factor V/VIII domain containing)
- SGSM2 (small G protein signaling modulator 2)
- CCNL2 (cyclin L2)
- PNPLA2 (patatin like domain 2, triacylglycerol lipase)
- ARVCF (ARVCF delta catenin family member)

Decreased expression (16):
- E2F2 (E2F transcription factor 2)
- COPS7A (COP9 signalosome subunit 7A)
- POLR2I (RNA polymerase II subunit I)
- TRIP13 (thyroid hormone receptor interactor 13)
- TPPP3 (tubulin polymerization promoting protein family member 3)
- WBP11 (WW domain binding protein 11)
- TM9SF3 (transmembrane 9 superfamily member 3)
- PEX5 (peroxisomal biogenesis factor 5)
- SUV39H1 (SUV39H1 histone lysine methyltransferase)
- ZCCHC4 (zinc finger CCHC-type containing 4)
- SLCO1A2 (solute carrier organic anion transporter family member 1A2)
- PDE6B (phosphodiesterase 6B)
- LSM5 (LSM5 homolog, U6 small nuclear RNA and mRNA degradation associated)
- CETN2 (centrin 2)
- LRRC23 (leucine rich repeat containing 23)
- DNAI1 (dynein axonemal intermediate chain 1)

Gene set: BRD-K65900075
